# iobenguane-7299

Organism: Homo sapiens
Source: Harmonizome dataset CMAP Signatures of Differentially Expressed Genes for Small Molecules
Set type: small molecule perturbation
Association: gene-small molecule associations by differential expression of gene following small molecule perturbation
Measurement: gene expression by microarray

Increased expression (97):
ABCC6, ACADSB, ACSL5, ARID3A, ASPSCR1, BIN1, CAV2, CBL, CCPG1, CCSER2, CDK3, CFAP69, CHI3L2, COL7A1, CUZD1, DAGLA, DIO2, DNAJC6, DNMT3A, EDNRA, EPHA7, EPM2A, FBXL15, FCMR, FLJ11292,
GGA2, GSK3A, H1-3, H2AC18, HABP4, HIP1, HLA-DPA1, IGSF3, INPP4A, KCNAB2, KDM4C, KIAA0485, LIMK2, LRP1, LRRC61, MARS1, MFAP3L, MGAT2, MLLT10, MMP15, MTCL2, MTMR3, MUC7, NOTCH4, NPC1,
NPFFR1, NR4A1, NR4A2, OVGP1, PAK6, PBXIP1, PIGQ, PLAAT4, PLCH2, PLEKHF1, PPP1R3C, PRPH, PWAR5, RAD51B, RAPGEF5, RARA, RPGRIP1L, S100A3, SAYSD1, SEC61A2, SLC5A2, SMAD1, SMURF1, SNCA, SOX2,
STAC, STAG3, STAG3L4, SULT2B1, SYT11, TRIO, TSNAXIP1, TUBA3C, TUSC3, UBXN1, VCX2, WNT10B, XIAP, ZBTB7A, ZC3H7B, ZNF137P, ZNF222, ZNF280A, ZNF41, ZNF480, ZNF778, ZNF783

Decreased expression (97):
BPGM, KCNJ2, TMEM183A, MOSPD3, BCAS4, OBI1, ANG, TBC1D19, METRN, DYRK3, BOLA1, CAPN15, LDAF1, EVPL, CYP17A1, SYNPO, ANKZF1, CIAO3, POLM, EIF5A2, TAF15, ANXA2P3, SREBF1, NLRX1, BSPRY,
B3GNT3, PPP2R3B, L2HGDH, CGREF1, COLGALT2, WDR46, PCSK7, AXIN1, DEF6, PPP4R3B, CHCHD7, USP32, USP27X, XPNPEP3, ZNF350, DAPP1, XAB2, CRIP1, LINC00339, DTX4, CHMP6, STAR, STARD13, NME5, RPL13P5,
GUCY1A1, HSD3B2, SNX24, MMACHC, H2AC11, SH3TC2, KDM5C, SPOUT1, SIPA1, PLCB3, ZNF34, INF2, ATP8B1, ANKRD13C-DT, FANCE, MICALL2, PEX26, PHKG2, TPCN1, FAM50B, AKR1B1, SLC5A6, BBS7, ZFHX3, MBIP,
SMUG1, EMC9, C1orf35, MBTPS2, NXPH4, LGALS3BP, MON1B, GPRASP3, DLK1, CTSO, PTPN14, THBS3, H3C10, TRIM66, MOGS, MAP6D1, PPT2, PORCN, NFKBIE, SNIP1, CAMTA2, UBQLN4
